Organism: Homo sapiens
Source: Harmonizome dataset GEO Signatures of Differentially Expressed Genes for Gene Perturbations
Set type: gene perturbation
Association: gene-gene associations by differential expression of gene A following perturbation of gene B
Measurement: gene expression by microarray

Increased expression (264):
NCKAP1, SCG5, RAB27B, CLDN10, RRAD, PDGFA, IFI30, GNAO1, FOXO1, AHCY, PTMS, FXYD7, IL10RB, EIF4A2, CDK13, SERPINB2, EXTL3, LSP1, GNG10, SLC30A3, PGAM1, GSTZ1, KHSRP, IL6, TNFSF15,
LMCD1, DGKA, MSTN, MUC1, EIF3B, VBP1, GPRC5A, BCAP31, ADRA2C, PAX3, H2BC11, CYTH1, SLC1A3, IL13RA2, TAP2, RIPK2, ITM2A, KHK, ABL2, SF3B1, KCNN4, FAM107A, NEU1, RORC, AREG,
ILF3, ARHGEF2, MED21, BABAM2, CACNA2D2, CBR1, JUNB, TDO2, F9, PXMP2, ELAVL2, XPNPEP2, PROS1, WIF1, CNN1, NDUFA5, CST2, ICAM1, FBLN5, CD86, CTNNA3, CYP4F8, CYTL1, MAGEL2, UST,
TUBGCP2, SPINK5, PCYT2, IFNA17, TFPI2, PSD, UTP6, PRKG2, STAT2, CHST3, CTSV, PRKAG1, TMSB15A, WDR44, MTNR1A, ATP1B1, COPS5, NPPB, CLDN3, GPX3, CXCL6, NINJ2, RAB35, PDE6B, HAO1,
KRT37, MT2A, HSD17B2, NEFM, EEF2, CDC42EP2, CD8B, AIRE, RGS19, CETP, GDF10, LYPD1, HIBCH, ITGBL1, TM9SF2, TXNRD1, BTC, PALM, FAM8A1, SRM, IL2RB, TGFB2, ME1, RPS15, MEST,
CHI3L2, PF4V1, CA5B, SCG3, AQP3, TRIP10, GIT2, VASP, MT1H, CSF3, H3C8, GSTM4, H2BC14, STMN2, HOXD11, CD24, RET, BTF3, NQO1, CACNA1G, DKK1, ANAPC10, GPR161, CYP46A1, PPL,
CPVL, ACTA1, ENPP1, AVPR2, PTPN2, MMP28, MT1X, HPSE, SELE, PTER, NLK, CST1, LAMP3, NOL3, CXCL3, CRLF1, TOMM20, CHI3L1, VAMP2, PLS1, SERPINI1, HLA-DPB1, RAMP3, CELF1, FMOD,
NPAS1, PMVK, RND2, NTS, GRIN1, UCP3, SERPINA5, NAB1, GDAP1, CHKB, ICAM4, CHGB, NRG1, PRR16, CCL7, TOLLIP, SEMG1, CDH2, KDM5D, TNC, SLC6A12, PGLYRP1, ZNF214, PPP4C, SLCO2B1,
ZNF165, UBB, SERPINE2, RPS3, ARRB1, PCSK1, FEM1B, PSMC6, MAT2A, PUS1, BBOX1, ATP5F1A, NEFH, KCNF1, BIRC3, PSMA5, KMO, SYK, HMGCS1, SNAPC1, SLC7A11, PAICS, ARFRP1, ENTPD3, APLP1,
ANK3, SIM1, CCL20, CD69, TRPA1, PLEKHA1, TMEM59L, ZFX, NCR3, ITM2C, SIM2, ZNF706, SGK1, GRIN2D, COL11A1, ATP2A3, PHOX2B, PSMC1, TNNT1, LY6H, KIF5C, PRKCZ, PLEKHB1, CXCL1, NR0B1,
PTX3, PRPH, NPTN, RAB3GAP2, BARX1, MMP10, GYPA, CMKLR1, CKB, CBX3, CPM, RPS14, COPS7A, S100A7

Decreased expression (213):
ADGRE2, ADSS2, AK5, ALB, ALKBH1, ALOX5AP, AMFR, ANGPTL2, ANO2, ANP32CP, APOL1, ARHGAP35, ARSD, ATP7B, AURKA, AURKB, B3GALT4, BACE1, BACH2, BICD1, BLM, BPESC1, BPNT1, CAPN3, CAPN7,
CASK, CASR, CCL8, CCNH, CDC20, CDK1, CDK10, CDK5RAP3, CELA2B, CENPF, CERT1, CFL1, CHCHD2, CHRM3, CHRND, CHRNG, CHST11, CKAP4, COL10A1, DGKG, DIO3, DLX5, DNAJC15, DRP2, DSE,
DSG2, DUOX2, EFNB2, EGFL7, EHMT2, EIF3J, ELOVL1, EN2, ENDOG, ENTPD5, EREG, ETF1, FES, FHL5, FLT1, FOXL2, FPR3, GAD1, GBP1, GINS2, GJA4, GPC5, GTF3C1, H2BC12L, H6PD,
HCCS, HNRNPA0, HOXC5, HPR, HRH4, HTR1D, HTR2B, HUWE1, IFI44L, IFNA14, IL12B, IL12RB2, IL33, IL3RA, INE1, INHBC, INPP5E, IP6K2, IRS1, IRX4, JAK2, KAT2B, KCNE2, KIF11, KIF20A,
KIR2DL1, KIR2DL5A, KLRC4, KRT35, LGALS8, LRP2, LRP5, LRRC17, LSM6, LYVE1, MAGEA1, MAGOH, MAPKAPK5, MBNL1, MCCC2, MED1, MMP24, MPZL1, MRE11, MRPL28, MSRB1, MTHFD2, MYBL2, MYH11, NAE1,
NAGLU, NDC80, NDEL1, NDUFAB1, NEK2, NMU, NOS3, NR1H2, NUCB1, NXF3, OPRD1, OR5I1, ORC1, P2RX1, PAX8, PCDHB1, PCDHGB6, PECR, PFDN4, PGS1, PIP5K1A, PLA2G1B, PNLIP, POU1F1, POU2AF1,
POU3F3, PPM1D, PRIM2, PRND, PROZ, PRSS50, PSEN2, PSMA7, PSMB10, PTGFR, PTPRA, RAB2A, RACGAP1, RACK1, RAMP2, RAN, RAP2A, RBMS3, RDH16, RNF4, RPH3AL, RPL4, RPS13, RPS17, RPS7,
RRAGD, SERPINH1, SETMAR, SF1, SFN, SIRT1, SLC10A1, SLC12A3, SLC25A12, SLC34A1, SLC6A1, SLC6A8, SMO, SNAI2, SNHG17, SNRNP200, SOX21, SPEG, SPRR1A, SPRR2C, SPTBN4, SRP19, SS18, STX18, TACC3,
TACR1, TAF1C, TGM4, TOP2A, TTK, TUFM, USH2A, VIM, WNT1, ZNF107, ZNF137P, ZNF80, ZRSR2

Set: HDAC_INHIBITION - trichostatin A_GDS2452_709_human_Endothelial cells
Study: GDS2452
Link: http://www.ncbi.nlm.nih.gov/geo/query/acc.cgi?acc=GDS2452
